Organism: Homo sapiens
Source: Harmonizome dataset Carcinogenome Chemical Perturbation Carcinogenicity Signatures
Set type: small molecule perturbation
Association: gene-small molecule perturbation associations by differential expression of gene following small molecule perturbation
Measurement: gene expression by L1000 assay

Increased expression (19):
UBQLN2, LCN2, NMU, MLLT11, NFATC4, LPAR2, SMIM40, ADGRE5, C2CD2, GSTZ1, LOC122526780, PRKCH, NUDT9, SATB1, TIAM1, BLMH, CASP10, PCNA, PLSCR1

Decreased expression (18):
IARS2, HERPUD1, ST6GALNAC2, NT5DC2, SLC25A13, SNX11, TARBP1, ZNF586, FABP5, SLC7A5, HMGCS1, EIF5, MAP7, NVL, GPATCH1, ZNF146, ZNF222, PDCD5

Set: CRCGN012_HEPG2_24H:H18
scopolamine hydrobromide tri-hydrate 1.25 um perturbation at 24 h in HEPG2 (Carcinogenome)
